CPC014 PC3 24H-hy-11006-10.0
Homo sapiens, Enrichr library LINCS L1000 Chem Pert

Set type: genes differentially expressed after treatment with a drug or compound
Resource: https://clue.io/

Up-regulated or higher (65):
ABCF3 AGFG2 ALOX5AP ANK1 ANKRD12 APOE ARHGAP28 ARHGEF16 ARTN ASMT ATAD2 ATXN10 BRD3OS BTF3P11 BTG3 CA12 CBFA2T2 CCND2 CD81 CDH17 CHD5 CHRDL1 CLCN4 CLN3 COLQ
CTAGE11P CYP2A7P1 DBP DCAF11 DLGAP4 EIF3A ELP4 EP300 F7 FRS2 FSTL3 GHR GPD2 H2BC8 HUNK HUS1 IGFBP1 ITGAE KCNK10 KCNK5 LDB1 LEPR LINC00472 LMO4 LSM14A
MARS1 MYDGF NAXD NOTCH1 NPM1 NRP2 PCDH1 PKP3 PNP PRG4 PTGES QKI SMC1A TCP11L1 TMEM97

Down-regulated or lower (66):
ACTR5 ADGRE3 AKT1 ALOX12 ALOX12B AMD1 AMH ANKHD1 ANKLE2 ANKRD12 ANXA5 ARHGDIB ARID4B ARL1 ARMC8 ASNS ASTN1 ATG2B ATP5MJ ATP6V1D BABAM2 C2CD2 CACNB1 CAT CD86
CDH18 CDKL5 CHD9 CIAO3 CIITA CPNE6 DAXX DEGS1 EED EIF4EBP1 EPRS1 FAM50A FERMT2 FGFR2 FOLH1 GABRG2 GFI1B GIP GMIP GNAS GNPDA1 GPX7 GTF2A1 GUCY1A2 HOXA10
IARS2 IFNA2 JMJD6 KIFBP LSR MRPS2 MVB12B NRIP3 OXCT1 PPP1R14B PTPRC RAB21 RFC2 STAT5B TARBP1 ZC2HC1C
